# Rosiglitazone Tumor-HT-29 48hrs GSE77039

Organism: Homo sapiens
Source: Enrichr library RNA-Seq Disease Gene and Drug Signatures from GEO
Set type: genes differentially expressed between conditions of a GEO RNA-seq study
Resource: http://www.ncbi.nlm.nih.gov/geo/

Up-regulated or higher (497):
LRFN4, SPRED1, SRCAP, IRAK1, GCLC, CEBPD, TNFRSF21, IGFBP6, PLIN4, EIF3C, TCF7, BCL9L, CEACAM6, STK10, IRS2, ADCY3, ABTB2, G6PD, KLK6, BCL3, C19orf48P, CDHR5, MDH2, MAPK15, B4GALT2,
LIPE, DSC2, RHOT2, LMNA, EPPK1, SEMA3B, KLHL21, TUFM, AKR1B10, CLUH, MOB3C, AEN, EPB41L1, GTPBP2, SMAD3, PPRC1, EPHB6, ELF3, CHKA, CAPN2, PA2G4, GMEB2, TSC22D2, EMP1, FBRSL1,
SRRM2, ARHGAP26, MISP, PNPLA2, EIF3B, MET, MYC, PSMD3, GPX4, ALDOA, MAFK, LAD1, MAP1S, GPX3, AGO2, CTSD, PHB1, SRCIN1, SBF1, PLCD3, RPS6KA4, ARHGAP29, ATF3, MYBL2, ATAD3A,
ACSL5, MFSD12, SNRPB, SLC16A5, EGR1, ITGB4, KLK10, ANXA1, RDH10, ANKRD11, SF1, ABHD12, TRIM31, SLC25A39, ACTN4, FGFRL1, BHLHE41, GPC1, HMGCS2, FBL, CYC1, MCRIP2, GPT2, SLC38A9, KDM6B,
NR1H3, POLD2, TRIM25, HDGF, CAVIN1, AQP3, RECQL4, CHERP, ATAD3B, TCOF1, LRRFIP1, ANXA11, RELA, HR, NPIPB5, GCN1, JUN, TSC22D1, AHNAK2, EFNB2, DUSP8, PFKP, RRP12, BCAR1, TRMT61A,
EEIG1, ZNF703, NPAS2, KRT80, MKNK2, PKP3, RAD23B, ESRRA, METTL21A, TSKU, PSAP, NAT10, SAPCD2, IPO4, PTPN13, VASP, TLE1, UPK3B, DGKQ, B4GALT1, KRT13, PFN1, CPT1A, MTCL1, CEBPA,
KHSRP, GPAA1, SAMD4B, SLC2A4RG, TKT, MGLL, FASN, CTSZ, C6orf141, UCP2, PAQR5, CEBPB, SDCBP, RP11-192H23, THBS1, TXNRD1, TFE3, HSPA5, DHX37, CAPN15, PHLDA3, GJB2, POLR1A, SGK2, SQSTM1,
ITGA3, LAMB3, FPGS, MRNIP, DHCR7, CNOT3, EIF4G1, OSGIN1, NOC2L, INTS11, PIM3, AGRN, ARHGAP27, FLNA, RHOF, CDC42BPB, NCDN, GAPDH, SCAF1, AMIGO2, SACK1H, HPCAL1, DDX54, TPRN, MED15,
DEDD2, ZBTB7B, NTSR1, CDC6, LAMA3, PLIN2, FOSL2, KRT20, CDC42EP1, GABRE, TRNP1, UGT1A8, EPHB4, CDC42EP4, AGPAT2, PRRC2A, TWNK, FOSL1, EPN1, PKM, TMEM45B, SLC25A1, MNT, MGAT4B, KITLG,
ID1, YBX1, OXSR1, XPO6, ADAM15, TSPAN14, ZYX, CDH1, PPP1R14B, SOWAHB, PKMYT1, FBXO46, MAFG, TNFRSF12A, COTL1, NHSL3, ABLIM3, ACTG1, GAREM1, DVL1, NCOR2, REN, MYH9, INTS1, ACADVL,
HSPA1B, WIZ, RP11-958N24, VARS1, GPAT3, ABCC3, UBC, MAPRE3, DSG2, BCAR3, BAG6, RHOB, LPCAT3, PLEKHG6, GALNT2, ABCC1, CRAT, ANXA10, AC138969, SRXN1, RP11-1212A22, ACOT11, PITPNM1, SPIRE2, SDC4,
ZNF609, PTBP1, MYZAP, ATP2B4, POR, EPHA2, IFRD2, PPP6R1, NPC1, HGS, PPA1, ARL14, PHLDA1, TCF3, ELF4, LDHA, UBR4, ADRM1, FAM157A, HMOX1, ACAP3, ZNF282, TRIM16, IRS1, GPI,
TMEM184A, PSMC4, PROSER2, C6orf132, TNFRSF1A, RUVBL2, CEACAM5, CASZ1, RETSAT, FER1L4, BOK, TAGLN2, RARA, SBNO2, PPL, MPRIP, RRP1, ATXN2L, HUWE1, ANXA2, PCNX3, PELP1, PDLIM7, NOL6, PPARD,
FEM1C, FABP1, FLNB, GTPBP6, AP3D1, SLC19A1, FLNC, SLC1A5, RBM38, DDIT4, TRAP1, MICALL1, KIF7, DDX21, ENO1, SHH, LRP1, EFNB1, NOP2, WDR90, SDCBP2, SFN, KMT2D, POLR2E, ITGA6,
MYRF, CIC, ACSM3, PROM2, TRIB1, HK2, STIP1, PKD1P6, PIEZO1, HSPA9, TBL3, CEP170B, ABCF2, PRMT1, PC, FOS, EIF4A1, SH3BP1, COL18A1, ADAP1, AHNAK, AKT1S1, TNK2, GJB3, TNPO3,
CDCP1, NOLC1, CSNK1D, PRELID3B, SLC6A8, SEMA7A, DCBLD2, ANGPTL4, PRSS3, NPIPB3, ETFA, DTX4, PKD1, TJP2, SNTB1, LENG8, POLRMT, DHX34, MYBBP1A, HECTD1, HSPD1, KATNB1, ZNF316, TTLL12, STRA6,
NUP210, ATG2A, EIF4G2, ROCK2, UGT1A10, MAP2K3, LTBP3, PPP1R15A, FTL, SERINC2, SPSB1, TP53I13, CYP3A5, SLC7A5, PMPCA, SLC52A2, SHC1, LRP8, POLR3E, SGTA, POFUT1, SCRIB, SPHK2, NTN4, PRSS12,
TINAGL1, UNC13D, KLF4, IMPDH1, TGFA, MT-ND4L, GDE1, ZBTB7A, SLC4A2, DUSP1, RTEL1, EIF5A, ELOVL1, PKD1P1, TMBIM1, JAG1, DDX51, SPATA13, HNRNPL, NCLN, SPEN, SLC38A4, PDCD11, HMGA1, SEMA4B,
HSF1, CD81, TRIM28, CCT7, TXNDC5, SCD, PITX1, PLXNB2, MAFF, ARHGAP23, EFHD2, CHTF18, FOXQ1, IGSF9, CCDC86, DKC1, PVR, RNF126, AP1B1, GSK3A, MAZ, EPS8L1, SLC3A2, OAF, PDK4,
RANGAP1, SLC45A3, BOP1, ATN1, MFN2, KMT2B, NECTIN2, SREBF1, ZNF787, CD55, ZNF598, PMEPA1, MT-ND4, DOT1L, NIBAN2, TOMM40, IFFO2, SESN2, SMCHD1, PGAM5, ITPK1, SRM

Down-regulated or lower (496):
ABLIM1, AC010970, ACTB, ACTR2, ADAM10, ADAR, ADD1, ADGRG1, ADGRG6, ADNP, AGAP3, AGR2, AJUBA, AKAP9, AL513122, ALPK3, ANO1, ANXA13, ANXA4, ANXA5, AP000769, AP2B1, APLP2, APP, ARCN1,
AREG, ARFGEF1, ARHGAP32, ARHGAP35, ARHGEF1, ARHGEF12, ARHGEF2, ATAD2, ATP11A, ATP1A1, ATP1B1, ATP2A3, ATP2C2, ATP6AP1, ATP9A, ATRX, B2M, BAZ2A, BCAM, BCL2L1, BLTP2, BPTF, CALM2, CALM3, CALU,
CANX, CAPN1, CAPN5, CAST, CCDC6, CCND1, CCNI, CD164, CD24, CD44, CD46, CD82, CDC25B, CEBPG, CERS2, CERS6, CFL1, CFTR, CHD4, CHD7, CKB, CLDN1, CLIC4, CLSTN1, CLTC,
CNN2, CNOT12, COBLL1, COPA, COPB1, COPB2, COPG1, CORO1B, CRACR2B, CREB3L1, CRYBG1, CSDE1, CTBP2, CTDSP2, CTDSPL, CTNND1, CTTN, CYP2S1, CYTH2, DAB2IP, DAP, DCAF7, DDAH1, DDR1, DDX17,
DDX5, DENND11, DLG3, DNAJC10, DOK4, ECE1, ECT2, EEF1A1, EEF1G, EEF2, EFR3A, EGFR, EHF, EIF2AK1, EIF2S2, EIF3A, EIF3E, EIF3H, EIF4A2, EIF4B, EMC10, EML4, ENC1, EPHB3, EPRS1,
EPS8L2, ERBB2, ERBB3, EREG, ERRFI1, ETS2, EWSR1, EZR, F2R, FAM110C, FAM120A, FAM91A1, FARP1, FCGBP, FERMT1, FGF19, FGFR3, FLOT2, FNBP1L, FOXA1, FOXO3, FOXP1, FOXP4, FRAS1, FTH1,
GANAB, GARS1, GATA2, GCC2, GCNT3, GDF15, GFPT1, GLG1, GLUL, GNAI2, GNB1, GOLGB1, GPR35, GPRC5A, GRK2, GRN, GSN, GTF2I, H3-3A, H3-3B, HDAC7, HDLBP, HES6, HID1, HLA-A,
HMGN2, HNF4A, HNRNPA1, HNRNPA2B1, HNRNPA3, HNRNPF, HNRNPK, HNRNPUL1, HOXB3, HOXB9, HSPG2, IARS1, IDH1, IDH2, IER3, IGF2, IGF2R, IGFBP4, IL13RA1, IL4R, IL6ST, INPPL1, IPO7, IQGAP1, ITGA1,
ITGB1, ITGB5, ITM2B, ITPRID2, IVNS1ABP, JUP, KDELR1, KDELR2, KHDRBS1, KIAA0319L, KIF3B, KIF5B, KLF13, KLF3, KLF5, KPNB1, KRT18, LAMB1, LAMP1, LARP1, LASP1, LGALS3BP, LGR4, LMO4, LPCAT2,
LRATD2, LRBA, LRCH4, LRP10, LRP5, LY6E, LYZ, MACF1, MAL2, MAP7, MARCKS, MARCKSL1, MATR3, MBNL1, MCF2L, MCL1, MFSD6, MGAT5, MICAL2, MLEC, MLLT6, MLXIP, MMP15, MSI2, MT-ATP6,
MT-CO1, MT-CO2, MT-CO3, MT-CYB, MT-ND1, MTHFD2, MTPN, MTRNR2L1, MTRNR2L12, MTRNR2L8, MUC13, MUC2, MUC5AC, MVP, MXD4, MYL12A, MYL12B, MYO10, MYO1D, MYO6, MYORG, NAP1L1, NBEAL2, NCKAP1, NFE2L1,
NFKBIZ, NONO, NT5E, NUCKS1, NUDT4, NUMA1, NYNRIN, OGA, ONECUT2, P4HB, PABPC1, PACSIN2, PAFAH1B2, PAPSS2, PDIA3, PDZD8, PGGHG, PHF20L1, PHLDB1, PIK3R1, PKN1, PKP4, PLCB3, PLEKHA6, PLEKHG2,
PLK2, PLXNA1, PLXNB1, PPARG, PPIA, PRKAA1, PRKAR1A, PRKCSH, PRNP, PROM1, PRRC2B, PRSS22, PRSS8, PSAT1, PTGS2, PTK2, PTK7, PTMA, PTMS, PTPRK, PYGB, QSOX1, RAB11A, RABL6, RACK1,
RAD21, RANBP2, RAP1GAP, RASA1, RASSF3, RB1, RBM39, REPIN1, ROR1, RP11-325O24, RP11-572P18, RPL10, RPL10A, RPL11, RPL13, RPL13A, RPL15, RPL18, RPL18A, RPL19, RPL21, RPL23, RPL23A, RPL27A, RPL28,
RPL3, RPL30, RPL31, RPL37, RPL4, RPL41, RPL5, RPL6, RPL7, RPL7A, RPL9P8, RPLP1, RPLP2, RPN2, RPS10, RPS11, RPS12, RPS17, RPS18, RPS2, RPS23, RPS25, RPS27A, RPS3, RPS3A,
RPS4X, RPS6, RPS8, RRBP1, RTN3, RTN4, S100A10, SCARB2, SDC1, SEC31A, SEC61A1, SEL1L3, SERINC3, SERPINA1, SET, SETD7, SF3B1, SFPQ, SH3D19, SH3KBP1, SINHCAF, SIPA1L3, SKIC3, SKIL, SLC12A2,
SLC25A5, SLC25A6, SLC2A1, SLC35E2B, SLC38A2, SLC39A1, SLC43A1, SLC44A1, SLC44A2, SLC44A4, SLC7A1, SLC7A11, SLITRK6, SMC1A, SNRNP200, SORL1, SORT1, SOX13, SOX4, SOX9, SPDEF, SPINT1, SPNS2, SPPL2B, SPRY4,
SPTAN1, SPTBN1, SQLE, SREBF2, SRSF6, ST14, ST3GAL1, STAG2, STARD10, STAT6, STMN1, SULF2, SURF4, SYNCRIP, SYTL2, TAF15, TARS1, TBC1D16, TCEA1, TGFBI, TGM2, TJP1, TLE5, TM9SF2, TM9SF3,
TMBIM6, TMC6, TMEM123, TMEM132A, TMEM63A, TMPO, TMSB10, TNFRSF14, TNS2, TNS4, TOMM20, TOP2A, TP53I11, TPM1, TPM3, TPM4, TPT1, TRIM44, TSPAN1, TSPAN3, TSPAN8, TTC3, TTYH3, TUBA1B, TUBB,
TXNIP, U2AF2, UBA1, ULK1, USP22, USP54, VEGFA, VIL1, WASHC5, WDR6, WLS, WNK2, XBP1, XPO1, XPOT, YWHAB, YWHAZ, ZBED3, ZKSCAN1, ZMYM2, ZNF664

Study: GSE77039
